LJP007 A375 24H-AZ-628-0.37
Homo sapiens, Enrichr library LINCS L1000 Chem Pert

Set type: genes differentially expressed after treatment with a drug or compound
Resource: https://clue.io/

Up-regulated or higher (156):
AAMDC, ACTA2, ADD3, ADIRF, AHNAK2, ALDH6A1, ALDOA, APOD, ARL6IP5, ATF3, ATP1A2, ATP1B1, ATP2B4, ATP5MC2, BBOX1, BEX1, BEX4, BTG2, C14orf132, C1RL, C3, CAPN3, CCND2, CCNG2, CDH11,
CFB, CFD, CKB, CLU, COL1A1, COL21A1, COL4A5, CRABP2, CRYAB, CYFIP2, DAPK1, DBI, DHRS1, EFNA1, ERBB2, ERBB3, F13A1, FADS1, FDXR, FGG, GABARAP, GAS1, GLUL, GOLGA8H, GPM6B,
GPX1, GSN, GSTA4, GUSBP3, H2AC6, HCFC1R1, HLA-E, HMGN3, ID4, IDH1, IFITM1, IFITM2, IGFBP2, IGFBP5, IRF9, KRT19, LAMB2, LGALS3BP, LIMK2, LMO2, MAGED1, MAGED2, MATN2, MDK, MEF2C,
MEIS1, MMP11, MT1X, MVP, MYL6B, MYLK, NCAM1, NDRG2, NHERF1, NIPSNAP1, NNT, NRCAM, NUPR1, OBSL1, OLFML3, ORAI3, OSR2, P4HTM, PBXIP1, PDCD4, PDGFC, PEG3, PGGHG, PIK3R1, PLAGL1,
PLEKHB1, PLP1, PLSCR3, PNRC1, POLD4, PPP1R3C, PRAF2, PTN, PTP4A3, PYGL, RALGDS, RETREG1, RPS4Y1, SCD, SCRG1, SELENBP1, SELENOP, SERPINA3, SERPINA5, SERPINB9, SLC24A3, SLC35E3, SLPI, SORBS1, SOX2,
SOX4, SPAG4, SPATA20, SSBP2, ST6GALNAC2, SULT1A1, SULT1A2, SVIL, SYT11, TCTA, TF, TM7SF2, TMEM135, TMT1A, TNS3, TPM2, TRIM22, TSPAN7, TSPYL4, TUBA1A, UBA7, UCP2, VAT1, VPS28, VWA5A,
WDR13, WDTC1, WIPI1, YPEL5, ZSCAN18, ZSCAN31

Down-regulated or lower (105):
BAG3 CCDC86 CCND1 CD164 CDC25A CDC6 CENPU CHEK1 CHORDC1 COL4A1 COL4A2 CSE1L CST1 CXCL1 DEK DKC1 DKK1 DSCC1 DTL DUSP4 DUSP6 ECT2 EIF1AX EIF5A ENOPH1
EPHA2 EZH2 FABP5 FCN1 FEN1 FN1 FOSL1 GAL GINS2 GTPBP4 HBEGF HMGA2 HPRT1 HSD17B11 HSPA8 HSPD1 HSPH1 IER3 IGKC IGL IL13RA2 ITGB5 ITPR3 KRT7 MAFF
MCM10 MCM4 MELK MGLL MICAL2 MICB MSH2 MTHFD2 NFE2L3 NOLC1 NOP56 PAICS PBK PCNA PHLDA1 PHLDA2 PLAUR PLEKHJ1 PNP POLE2 PPARG PPIF PRPF4 PUS7 RAD51
RFC2 RFC3 RRM1 RRM2 SEH1L SLC20A1 SLC39A8 SLC43A3 SLCO4A1 SMURF2 SNRPA1 SPRY2 SPRY4 SRM STK17A SYNCRIP TCL1A TFRC TLR4 TM9SF3 TMPO TRIP13 TYMS UAP1 UBE2C
UPP1 USP1 WSB2 YRDC ZWINT
